Experiment: PPARA KO MOUSE GSE6864 CREEDSID GENE 1373 DOWN
Species: Mus musculus (genes given as human orthologs)
Database: ChEA3 benchmark signatures
Content: genes that go down after a single transcription factor is knocked out, knocked down or overexpressed (GEO study)

Genes (196):
ABCD3, ABCG5, ACAA2, ACADL, ACADVL, ACE, ACE2, ADH1A, ALDH3A2, ALDOB, ANXA13, APOA1, AQP1, ARG2, ATL2, BPNT1, CD302, CD36, CDR2, CEL, CELA1, CELA2A, CELA3B, CIRBP, CLDN7,
CLPS, CPA1, CPB1, CREB3L3, CTDSP2, CTRB1, CTRC, CTRL, CUBN, CYP27A1, CYP4B1, DEFA5, DGAT2, DMBT1, ECH1, ECI2, EEF1A1, EEF2, EMP1, ENPEP, EPHX2, EPS8L3, ERBB3, ERO1A, ETFB,
EZR, FABP1, FABP2, FABP4, FAU, FBP1, FBP2, FBXL3, G6PC1, GARS1, GDPD3, GLRX, GLUD1, GPCPD1, GPT, GSTA1, GUCA2A, GUCA2B, H3-3B, HADHA, HADHB, HERPUD1, HINT1, HMGCS2, HPGD,
HSD17B11, HSD17B4, IDH1, INPP5B, ITLN1, KLF4, KRT18, LAMB3, LAP3, LGALS3, LGALS4, MAPK13, MAPK6, MEP1A, MERTK, MGST1, MMP7, MRFAP1, MS4A10, MT1A, MT2A, MTTP, MUC3A, MYO15B, MYO1D,
NDRG1, NOCT, P4HB, PANK3, PCBP2, PCK1, PDK4, PGRMC1, PHYH, PINK1, PLAC8, PMP22, PNLIP, PNLIPRP1, PNLIPRP2, POR, PPP1CC, PRAP1, PRSS2, PRSS3P1, PTGR1, RBM3, REG3G, REG4, RETREG1,
RETSAT, RFK, RNASE1, RNF128, RPL10A, RPL11, RPL12, RPL13, RPL13A, RPL14, RPL18, RPL19, RPL21, RPL23, RPL26, RPL3, RPL35, RPL35A, RPL36, RPL37A, RPL39, RPL4, RPL41, RPL6, RPL7,
RPL8, RPL9, RPLP0, RPS10, RPS11, RPS15, RPS15A, RPS18, RPS2, RPS20, RPS23, RPS28, RPS29, RPS3, RPS4X, RPS5, RPS7, RPS8, SAR1B, SELENOP, SGK1, SLC13A2, SLC25A20, SLC25A5, SLC27A2,
SLC2A2, SLC37A4, SLC47A1, SLC5A1, SLC6A8, SLC7A7, SMAD4, SREBF1, SRSF5, STARD10, SULT1D1P, SYCN, TFF2, TFG, TM4SF4, TM4SF5, TMEM37, TMIGD1, TXNIP, UBALD2, UCP2
